Set: LJP005 A549 24H-NVP-AEW541-0.37
Species: Homo sapiens
Database: Enrichr library LINCS L1000 Chem Pert
Set type: genes differentially expressed after treatment with a drug or compound
Resource: https://clue.io/

Up-regulated or higher (28):
- EPHX1 (epoxide hydrolase 1)
- PROM1 (prominin 1)
- DPT (dermatopontin)
- UGDH (UDP-glucose 6-dehydrogenase)
- PHYH (phytanoyl-CoA 2-hydroxylase)
- TENT5A (terminal nucleotidyltransferase 5A)
- ID4 (inhibitor of DNA binding 4)
- ISG15 (ISG15 ubiquitin like modifier)
- MEOX2 (mesenchyme homeobox 2)
- SDCBP (syndecan binding protein)
- NEB (nebulin)
- PAPSS2 (3'-phosphoadenosine 5'-phosphosulfate synthase 2)
- CDKN1C (cyclin dependent kinase inhibitor 1C)
- HPGD (15-hydroxyprostaglandin dehydrogenase)
- PDCD4 (programmed cell death 4)
- ATP6V1D (ATPase H+ transporting V1 subunit D)
- SNCA (synuclein alpha)
- TFPI2 (tissue factor pathway inhibitor 2)
- STAT1 (signal transducer and activator of transcription 1)
- LAMC1 (laminin subunit gamma 1)
- CFI (complement factor I)
- DUSP6 (dual specificity phosphatase 6)
- SPR (sepiapterin reductase)
- GPX3 (glutathione peroxidase 3)
- TNFSF10 (TNF superfamily member 10)
- ALDH2 (aldehyde dehydrogenase 2 family member)
- IFI27 (interferon alpha inducible protein 27)
- IRS2 (insulin receptor substrate 2)

Down-regulated or lower (42):
TIAM1 SLC2A3 IL1RN COL3A1 SERPINB5 GALNT6 IDO1 HLA-DPA1 PMP22 TPD52L1 PPBP LYZ RGS1 CSTA S100A2 NEFL APOE LTF GBP1 TMEM158 SOX9 KRT17 MMP12 CD52 CD74
PPP1R16B MSMB COL6A3 PCK2 HLA-DRA KRT14 CXCL8 NEFH PKM KRT6B CDH3 ODC1 GAGE3 CXCL13 TRIM29 COL1A1 GREM1
